Human immunodeficiency virus_human_white matter_GDS4358_microbe:138
Homo sapiens, Enrichr library Microbe Perturbations from GEO

Study: GDS4358
Set type: genes differentially expressed after infection
Resource: http://www.ncbi.nlm.nih.gov/geo/

Up-regulated or higher (324):
TLR2, HLA-J, SPAG1, RNASEK, UGCG, IFI44, RPL6, TNFRSF1B, TREM2, MYOF, IFITM1, TUBB6, NOL3, GAPDH, MORF4, DAW1, HLA-DPA1, CFHR1, GIMAP7, ADORA3, GPR183, NME7, ALMS1-IT1, DTX3L, MAFB,
LURAP1L, CD99, HCK, F3, RACK1, STAT1, TMSB10, CD93, LY96, HLA-DRA, C1orf162, TNFAIP8, PLSCR1, YBX1, IGFBP7-AS1, AIDA, BLNK, CSDE1, CORO1A, ID1, PSMB9, ADIRF, DDX60, MELK, YWHAE,
GPNMB, COL4A2, FMR1, TAGLN2, EEF1B2, BTAF1, XAF1, CRISPLD1, IGFBP4, TP53INP2, PPP1R18, IFI27, MAFF, RBM3, RPL17, ACKR1, RUMY4, LOC653513, FBXW4, CNN3, HLA-F, C1QB, LINC01094, IFI35, RCSD1,
CLIC1, FOS, PRC1, IFITM3, HLA-B, SERPINF1, CTSS, PRODH, RPS2, ZNF367, ANP32E, CYP1B1, VIM, MAFK, CA11, LY75, MS4A7, APOLD1, TGFBR3, WNT5A, APLNR, HLA-C, IFITM2, BHLHE40, CAPNS1,
LOC100131564, FHL1, TYMP, CCDC77, ARHGAP18, ASPHD1, PLAAT4, NEAT1, SH3BGRL, TRIM22, SNX10, NEK7, C1QC, CENPB, HLA-DQA1, FYB1, FAS, RPL8, TMEM119, VWA5A, CFH, RSAD2, TYROBP, ARL17B, ERC2,
ALOX5AP, CD74, HLA-DRB5, IGFBP7, LOC100129089, FTL, S100A16, CD69, COTL1, CHI3L2, CYAT1, PFDN5, HAMP, ALAD, BAALC, HLA-DMA, IFIT3, ANGPT2, CTHRC1, KCTD12, MNDA, ACOT9, LYN, DAP, MEST,
SHCBP1, RNASE6, VAMP8, GPR34, GADD45A, ZFP36, RNASET2, PNP, CCT6B, PDK1, SERINC1, LINC00623, RRM2, FCGR3A, RPS5, S100A11, DENND3, CRYAB, C1QA, TRGC2, SLC26A2, CD302, TMPRSS5, PLA2G4A, HLA-G,
LETMD1, RGS1, IRF7, DEPP1, CCN1, MX2, GBP2, GNAI2, PARP12, FZD6, TGFBI, GIMAP2, TIMP1, THAP9-AS1, FAM89A, DDHD2, PDLIM1, BTN3A2, CHRM5, RPLP0, CTSO, GUSBP3, SAMD9L, B2M, DEMA1,
PARP9, IRF9, AQP4-AS1, CSF1R, CMPK2, NPIPB3, IFI6, HERC5, CEP55, FCGR1BP, CCL2, PYGL, HSD17B3, TCEAL8, PSMB8, SLC25A1, OLR1, DAAM2, CRIP2, RPS26, GIMAP4, BCL2A1, LOC101928307, CDR1, TNFSF13B,
RPL29, RPS4Y1, NAPSB, GBP1, DCTN1, CCN2, TNS2, HLA-E, VCAM1, RPL35, TOP2A, CSTA, PROS1, GNG5, LPAR6, SLC2A3, GINS1, SRGN, FCER1G, H19, CD37, CD163, SLC16A6, LSM2, ZWINT,
LOC729732, GOLGA8B, ADRB2, NMI, LOC100287497, RPL19, HLA-DMB, CH25H, CFI, PBK, RPS8, HERC2P9, RNASE4, LRIF1, GSTT2, SNHG6, MCUB, KLF6, NLRC5, FCGR1CP, HLA-DRB1, ERBIN, C1S, ABCA6, LOC100505971,
ITGB2, GPX3, LOC100506267, DENND2D, TAP1, RPL11, DTNA, RPLP0P6, MYO1F, OPALIN, PSENEN, CXCR4, SERPING1, IFI44L, ATP10D, BST2, LAPTM5, LOC100288985, PODXL, PABPN1, HBA1, IGHG2, POGLUT3, C1orf87, PKD2,
ISG15, CAPG, OAS1, MX1, CEBPA, HCLS1, LINC01002, BCL6, STC1, C3, SLC39A10, BASP1, HLA-A, CENPK, TGFB1I1, CDC7, MATN1-AS1, GCH1, MGST1, KCNJ9, CD14, HILPDA, LDHA, NUSAP1

Down-regulated or lower (276):
PLGLA, C1D, LRP4, NAP1L3, GPR37, PWWP3B, MAL, INTS13, GAREM1, LTB4R2, RGS2, KIRREL3, DHCR24, MAST3, CCT3, KLRC1, MTCH1, GNE, ISOC1, CELSR2, ABCA8, RFTN2, SCN4B, NDUFS6, SMG5,
C21orf91, WIF1, SLC71A1, MYLIP, SOWAHA, SGK3, OTUD6B-AS1, TMEM183A, TSPYL5, HSPA6, FLJ44896, PLOD3, KANK4, SCRIB, SERPINI1, RPS16P5, MYOM1, DNAJB6, CPE, LINC00877, CHADL, TRIM59, PRDX6, DNAJA4, JAKMIP1,
DEPDC7, PLPPR3, PENK, AGPAT4, IL17D, OR2L13, SYNDIG1L, PGRMC2, ICE1, THY1, BBS10, DMRTA2, ATP9A, GPR88, NINJ2, SH3BP4, NT5DC1, DKFZP586B0319, GAL3ST1, EXOSC8, PRRG1, DUSP26, PLK2, MLC1, COPS3,
YIPF3, TXNIP, ENPP6, HPCA, HSPA4L, LMTK1, LOC100507455, DTX4, ZNF423, SERINC5, SPECC1L, PXK, CETN3, GNL3, ADO, LCOR, PRR12, FAM222A, STAM, COLGALT2, ZNF791, LOC727869, HES6, GDF1, PKDCC,
KCTD4, RANBP6, G0S2, CHST6, BLCAP, ANO3, STIP1, CDKN1C, GREM1, THOC1, MAGEH1, ALCAM, NOSIP, TUNAR, CPOX, CDR2L, LPGAT1, TPRN, GPIHBP1, HACD2, NTHL1, ZNF536, GPATCH1, ROBO1, MORC2,
RDH14, ZNF521, DNLZ, CLK1, HHIP, TTC32, LAMP2, CHORDC1, LAMP5, LOC100509683, BTBD8, PP13439, LRRC8D, SUN2, HSPE1, DNTTIP2, LOC401317, SLCO3A1, SERPINH1, SPACDR, TMEM130, TAC1, SLC31A2, SCG5, USP31,
MEIS2, MYBPC1, OTUD6B, RGL1, ALDH8A1, PEX5L, KLK6, HSPH1, THBS2, FAT1, DKFZP564C152, LOC100506312, BKGD, COX7A2, PCDH17, KLHL21, GRM3, HAPLN2, BCO2, TMEM125, OMG, GZMM, COL16A1, MTIF2, FSTL5,
LDLRAP1, RAB10, ELMOD1, FAIM2, IL34, TOX3, SUCLA2, UBQLN2, CERS2, LRRN1, LOC728903, SST, ARPC5L, MEGF10, CDIPT, BRD1, KLHL32, PCDH9, SLC27A6, TMEM184B, PACC1, NICOL1, RAB9A, ATP5ME, AMER2,
ILKAP, TUBA1A, CBR1, CTSF, GPR17, TCF15, ZNF420, HNRNPU, ACTRT3, SGMS1, SNHG9, SLC35A5, BICRAL, LDOC1, GALNT7, SYNPR, LRP2, ENPP4, PAOX, PSMC6, MGC12488, CYP46A1, OMA1, TAF7, IER5,
ABCG1, GNAZ, LRRTM2, MAGI2, NDN, CA2, NPY, CNTN2, SUCO, PDE1A, PTPN5, SLC25A44, LOC100506019, TF, NACAD, SYT11, MRPL52, ACSL3, PLEKHH1, CPSF3, ZSCAN31, PCP4, DNAJB4, LINC01561, FAM171A1,
HIBCH, ATG4C, SAC3D1, EVI2A, HSPA2, SEC14L5, UBB, LRRC47, LOC100286909, PTPRD-AS1, LOC729658, RGPD2, H3C6, PPA1, ZNF281, ID2B, NKX2-2, CHGB, EBNA1BP2, LRP11, WASIR1, PSMA4, DPYSL2, TALDO1, PLPP4,
STMN2
